Canagliflozin (hemihydrate)_CFPAC-1
Homo sapiens, Harmonizome dataset Tahoe Therapeutics Tahoe 100M Perturbation Atlas

Canagliflozin (hemihydrate) perturbation in CFPAC-1 cell line (Tahoe Therapeutics)

Set type: drug perturbation
Association: gene-drug perturbation associations by differential expression of gene following drug perturbation
Measurement: gene expression by RNA-seq

Increased expression (100):
NAMPT, HSP90AB1, HIF1A, ERO1A, PTMA, FTH1, HSP90AA1, SPTBN1, PDIA3, HSP90B1, VIM, NPM1, YWHAZ, SYNE2, KMT2E, RTN4, TOP2A, CCNL1, ITGB1, CD46, ADAM9, TGM2, NHS, PTPN14, P4HA1,
NPEPPS, PLAUR, FAM13A, RNF19A, SPATS2L, ARL5B, TXNIP, GPCPD1, DDIT4, HNRNPU, PRRC2C, MKI67, TNIP1, NUCKS1, HMGB2, ABI1, MATR3, UBE2D3, LAMA4, EZR, PCBP2, FXR1, TXNRD1, PTPN12, RLF,
YTHDC1, ELF3, FAM162A, ACTR3, NUP58, TSC22D2, RBM39, STRN3, ZNF292, RNF149, HSPD1, DHX15, ESYT2, MBNL1, MACC1, PEG10, PABPC1, CD47, VCAN, SNAPC1, GBP2, PDIA6, UBA6, CTNND1, TPM3,
NRP1, TOP1, MAP3K8, BHLHE40, AREG, EFNA5, MAL2, SPAG9, MIS18BP1, LUC7L3, CHD1, SCD, RAB8B, DDX52, PPP1CB, PUM1, YBX1, HNRNPDL, ZNF148, EHBP1, EGLN1, HNRNPA1, LAMB1, SRSF11, BICC1

Decreased expression (100):
DTNA, SAMD4A, IGFBP3, HLA-B, CP, LAMB3, TMSB10, GRB10, TPT1, ZSWIM6, MMP7, AHNAK, FUT8, F3, APOL1, LAMC2, RAB7A, MCU, KRT19, NDRG1, GBE1, INTS6, TANC2, MAML2, IFI27,
PITPNC1, NPAS2, GNB1, PARD3, LCN2, NABP1, CAMK1D, NEDD4L, PPARD, SP100, AHNAK2, VCL, LMO7, RCOR1, KLF5, ABL2, TJP1, TM4SF1, BACE2, RABGEF1, RPL35A, NUMB, TBC1D22A, CMIP, CFLAR,
HERC4, LPP, LRRFIP1, FAM107B, GAPDH, AGAP1, PPP1R13B, SLC6A14, ACTG1, FBXO11, TIMP2, EXT1, CATSPERB, ISG15, ARHGAP5, BCAT1, NRG3, ATP1B1, IGF1R, KANSL1, PRKCA, MYO1E, LARP4B, THSD4, SESTD1,
AKAP12, PLAT, RPL34, EGLN3, PCNX4, ABTB2, FOXO3, MRPS6, ERRFI1, EGR1, EIF1, IGF2BP2, GNAS, TRAF3, HDAC9, HIVEP2, TTC3, GPATCH2L, ZMIZ1, IFI6, NUFIP2, RUNX1, SLC5A3, RAI14, ST8SIA6
